Organism: Homo sapiens
Source: Enrichr library LINCS L1000 Chem Pert
Set type: genes differentially expressed after treatment with a drug or compound
Resource: https://clue.io/

Up-regulated or higher (129):
ADAM17, ADCY9, ADRA1A, AFF1, AK2, ALG8, ALMS1, ANGEL2, AP1M2, APC2, APOOL, ATOSB, ATP6V0A1, ATXN2L, BCKDK, C11orf71, C2CD2L, CARMIL1, CASP1, CCDC25, CCDC59, CCDC7, CCDC91, CCND2, CCT8,
CD44, CDH6, CEP72, CIB2, CLCNKB, CLN5, CNOT1, CNOT3, CNOT8, COL4A3, COPZ1, CPSF7, CTRB2, DCAF11, DECR2, DOCK2, DOCK6, DPT, DTX2, EI24, EID1, ERG, ETF1, FBXL12, FLAD1,
GTF2E2, HLF, HLTF, HSPA1L, HTR5A, ID3, ID4, IER3IP1, IFI44L, IFNA10, IFT81, IGF2R, IGFALS, IGHM, IL16, ILK, ITGA2B, ITGA8, ITGB4, ITPR1, ITSN2, JUN, KCND3, KDM4C, KIF1B,
KIF2A, KIR3DL1, KLHL20, KRT19P2, KRT4, LAMB4, LAMP2, LDOC1, LHCGR, LOXL2, LRCH1, MFNG, MTA2, MTMR8, NEU2, NOS2, NPEPL1, NR0B1, NR0B2, NR3C1, NR4A3, NRXN3, NUDT7, OGT, OPRM1,
OR10J1, PDIA5, PHC1, PKLR, PPFIBP2, PPIA, PPP1R10, PPP2R5D, PRCP, PROM1, REEP4, RENBP, RETREG2, RNH1, RPA1, RREB1, SHTN1, SLC26A1, SNRPD3, SNX3, TG, TGM2, TM4SF1, TMT1A, TRPM3,
WNT7A, WSB2, XK, ZNF821

Down-regulated or lower (129):
ABLIM1, AGL, AGPAT4, AMACR, AMDHD2, ANGPT2, ANGPTL2, ANKRD10, ANO1, ANXA5, AOC4P, APLP2, AQP4, ARHGAP25, ARID3B, ARMCX6, ASMT, B3GALT1, BCAT2, BHLHE40, BIN3-IT1, BMP2K, BRD4, C3, CALU,
CASP3, CCN2, CCNT2, CCR9, CDC37, CDHR1, CDKN1C, CEACAM1, CELF2, CHIC2, CLCN3, CLK4, CLN8, COL9A1, COL9A2, COPS7A, CREBBP, CREBZF, CRHR2, CROCC, CSN3, CTDSPL, CTRL, CYP3A43, DDR1,
DENND1C, DEPDC5, DLAT, DMAC2L, DNAJA3, DNM1, EDNRB, EED, EGFR, EIF4E2, ELAC1, EML3, ERAP1, FAM149A, FDFT1, FFAR2, FGA, FKBP4, FLAD1, FLOT1, FOXG1, FOXO4, FPR3, G3BP1, GABRA4,
GATA3, GDNF, GHITM, GNG11, GOSR2, GSK3A, HDGFL3, HEG1, HFE, HIKESHI, HLA-B, HOXA2, HSF1, ICAM3, IGFBP1, IPO13, JADE2, JMJD6, KHDC4, KIF14, LHX1, LIPA, LPGAT1, MAP2K5, NMT1,
NNT, NOSIP, PAN2, PAXBP1, PCM1, PLSCR3, PPP1R17, PSMA7, PSMD2, PSPH, PUM2, RAC2, RHOV, RXYLT1, SDHB, SESN1, SH3BP5, SORBS3, SPEN, SPR, SQOR, STAT3, STAT5B, TFDP1, TMCO1,
TNFRSF4, USP14, WASHC5, ZNF586

Set: CPC008 A549 6H-kuc104135 kuc104135n-10.0
